Organism: Homo sapiens
Source: Harmonizome dataset Tahoe Therapeutics Tahoe 100M Perturbation Atlas
Set type: drug perturbation
Association: gene-drug perturbation associations by differential expression of gene following drug perturbation
Measurement: gene expression by RNA-seq

Increased expression (100):
- ERRFI1 (ERBB receptor feedback inhibitor 1)
- DST (dystonin)
- FTH1 (ferritin heavy chain 1)
- GBE1 (1,4-alpha-glucan branching enzyme 1)
- TMSB4X (thymosin beta 4 X-linked)
- HSP90B1 (heat shock protein 90 beta family member 1)
- MACF1 (microtubule actin crosslinking factor 1)
- HSP90AB1 (heat shock protein 90 alpha family class B member 1)
- IMMP2L (inner mitochondrial membrane peptidase subunit 2)
- EEF2 (eukaryotic translation elongation factor 2)
- APP (amyloid beta precursor protein)
- NPM1 (nucleophosmin 1)
- PSD3 (pleckstrin and Sec7 domain containing 3)
- RASSF8 (Ras association domain family member 8)
- NFAT5 (nuclear factor of activated T cells 5)
- CANX (calnexin)
- EHBP1 (EH domain binding protein 1)
- DLG1 (discs large MAGUK scaffold protein 1)
- EZR (ezrin)
- CD44 (CD44 molecule (IN blood group))
- EEF1A1 (eukaryotic translation elongation factor 1 alpha 1)
- MYOF (myoferlin)
- TRIO (trio Rho guanine nucleotide exchange factor)
- YEATS2 (YEATS domain containing 2)
- IL1RAPL1 (interleukin 1 receptor accessory protein like 1)
- TNS3 (tensin 3)
- MYH9 (myosin heavy chain 9)
- FNIP1 (folliculin interacting protein 1)
- FMNL2 (formin like 2)
- EFNA5 (ephrin A5)
- TSC22D1 (TSC22 domain family member 1)
- KCNMA1 (potassium calcium-activated channel subfamily M alpha 1)
- DENND1A (DENN domain containing 1A)
- RUNX1 (RUNX family transcription factor 1)
- EXOC4 (exocyst complex component 4)
- AGAP1 (ArfGAP with GTPase domain, ankyrin repeat and PH domain 1)
- LOXL2 (lysyl oxidase like 2)
- RPL26 (ribosomal protein L26)
- PABPC1 (poly(A) binding protein cytoplasmic 1)
- SRGAP1 (SLIT-ROBO Rho GTPase activating protein 1)
- SET (SET nuclear proto-oncogene)
- SEMA3A (semaphorin 3A)
- ITGB1 (integrin subunit beta 1)
- PDE10A (phosphodiesterase 10A)
- DYNC1H1 (dynein cytoplasmic 1 heavy chain 1)
- DNAJC5 (DnaJ heat shock protein family (Hsp40) member C5)
- CALR (calreticulin)
- DOCK11 (dedicator of cytokinesis 11)
- SLC4A7 (solute carrier family 4 member 7)
- EIF3A (eukaryotic translation initiation factor 3 subunit A)
- AHNAK (AHNAK nucleoprotein)
- SMG1 (SMG1 nonsense mediated mRNA decay associated PI3K related kinase)
- P4HB (prolyl 4-hydroxylase subunit beta)
- HNRNPC (heterogeneous nuclear ribonucleoprotein C)
- BCAR3 (BCAR3 adaptor protein, NSP family member)
- HDAC9 (histone deacetylase 9)
- RAI1 (retinoic acid induced 1)
- RPS18 (ribosomal protein S18)
- PIAS2 (protein inhibitor of activated STAT 2)
- PTK2 (protein tyrosine kinase 2)
- BNIP3L (BCL2 interacting protein 3 like)
- ARHGAP5 (Rho GTPase activating protein 5)
- RERE (arginine-glutamic acid dipeptide repeats)
- CSMD3 (CUB and Sushi multiple domains 3)
- ERC1 (ELKS/RAB6-interacting/CAST family member 1)
- TPM3 (tropomyosin 3)
- LPP (LIM domain containing preferred translocation partner in lipoma)
- TXNRD1 (thioredoxin reductase 1)
- UAP1 (UDP-N-acetylglucosamine pyrophosphorylase 1)
- ASAP2 (ArfGAP with SH3 domain, ankyrin repeat and PH domain 2)
- PDIA6 (protein disulfide isomerase family A member 6)
- OGT (O-linked N-acetylglucosamine (GlcNAc) transferase)
- HOOK2 (hook microtubule tethering protein 2)
- ANXA1 (annexin A1)
- GPRC5A (G protein-coupled receptor class C group 5 member A)
- ESYT2 (extended synaptotagmin 2)
- TBC1D22A (TBC1 domain family member 22A)
- PTPRF (protein tyrosine phosphatase receptor type F)
- HDLBP (high density lipoprotein binding protein)
- ANKRD11 (ankyrin repeat domain 11)
- PRKDC (protein kinase, DNA-activated, catalytic subunit)
- STAT1 (signal transducer and activator of transcription 1)
- HNRNPU (heterogeneous nuclear ribonucleoprotein U)
- HSPA8 (heat shock protein family A (Hsp70) member 8)
- CFAP299 (cilia and flagella associated protein 299)
- KDM4C (lysine demethylase 4C)
- PRELID2 (PRELI domain containing 2)
- UBR4 (ubiquitin protein ligase E3 component n-recognin 4)
- ZDHHC14 (zDHHC palmitoyltransferase 14)
- HIVEP3 (HIVEP zinc finger 3)
- CADM2 (cell adhesion molecule 2)
- MBNL2 (muscleblind like splicing regulator 2)
- PODXL (podocalyxin like)
- GIGYF2 (GRB10 interacting GYF protein 2)
- OGA (O-GlcNAcase)
- SRRM2 (serine/arginine repetitive matrix 2)
- EIF4G1 (eukaryotic translation initiation factor 4 gamma 1)
- ANKRD36 (ankyrin repeat domain 36)
- LRRFIP1 (LRR binding FLII interacting protein 1)
- YWHAQ (tyrosine 3-monooxygenase/tryptophan 5-monooxygenase activation protein theta)

Decreased expression (100):
- GAPDH (glyceraldehyde-3-phosphate dehydrogenase)
- MT2A (metallothionein 2A)
- VIM (vimentin)
- TMSB10 (thymosin beta 10)
- FTL (ferritin light chain)
- MT1X (metallothionein 1X)
- MT1E (metallothionein 1E)
- HMGA1 (high mobility group AT-hook 1)
- RPL35A (ribosomal protein L35a)
- HSPA5 (heat shock protein family A (Hsp70) member 5)
- RPLP1 (ribosomal protein lateral stalk subunit P1)
- TM4SF1 (transmembrane 4 L six family member 1)
- POTEF (POTE ankyrin domain family member F)
- RPS19 (ribosomal protein S19)
- PTMA (prothymosin alpha)
- ZFP36L1 (ZFP36 like 1 zinc finger CCCH-type)
- ERO1A (endoplasmic reticulum oxidoreductase 1 alpha)
- ACTG1 (actin gamma 1)
- EGR1 (early growth response 1)
- IFITM1 (interferon induced transmembrane protein 1)
- HSP90AA1 (heat shock protein 90 alpha family class A member 1)
- S100A6 (S100 calcium binding protein A6)
- RPS8 (ribosomal protein S8)
- RPLP2 (ribosomal protein lateral stalk subunit P2)
- KMT2E (lysine methyltransferase 2E (inactive))
- RPL36 (ribosomal protein L36)
- TIMP1 (TIMP metallopeptidase inhibitor 1)
- RPL34 (ribosomal protein L34)
- PTPN12 (protein tyrosine phosphatase non-receptor type 12)
- RPL19 (ribosomal protein L19)
- TPT1 (tumor protein, translationally-controlled 1)
- RPS24 (ribosomal protein S24)
- RPL31 (ribosomal protein L31)
- SRGN (serglycin)
- PFN1 (profilin 1)
- S100A10 (S100 calcium binding protein A10)
- TNFRSF6B (TNF receptor superfamily member 6b)
- RPLP0 (ribosomal protein lateral stalk subunit P0)
- EMP1 (epithelial membrane protein 1)
- RPL32 (ribosomal protein L32)
- RPS13 (ribosomal protein S13)
- GCLM (glutamate-cysteine ligase modifier subunit)
- WSB1 (WD repeat and SOCS box containing 1)
- RPS14 (ribosomal protein S14)
- YBX3 (Y-box binding protein 3)
- RPS11 (ribosomal protein S11)
- AREG (amphiregulin)
- NUCKS1 (nuclear casein kinase and cyclin dependent kinase substrate 1)
- RPL5 (ribosomal protein L5)
- DEK (DEK proto-oncogene)
- PHLDA1 (pleckstrin homology like domain family A member 1)
- RPS4X (ribosomal protein S4 X-linked)
- RPS23 (ribosomal protein S23)
- RPS21 (ribosomal protein S21)
- LGALS1 (galectin 1)
- RPL23 (ribosomal protein L23)
- FOSL1 (FOS like 1, AP-1 transcription factor subunit)
- MAP1LC3B (microtubule associated protein 1 light chain 3 beta)
- IFITM3 (interferon induced transmembrane protein 3)
- RPS25 (ribosomal protein S25)
- RPL38 (ribosomal protein L38)
- HMGB1 (high mobility group box 1)
- PRDX1 (peroxiredoxin 1)
- MYL12B (myosin light chain 12B)
- SEPTIN7 (septin 7)
- SCD (stearoyl-CoA desaturase)
- EIF4A1 (eukaryotic translation initiation factor 4A1)
- IFI6 (interferon alpha inducible protein 6)
- VDAC1 (voltage dependent anion channel 1)
- H1-0 (H1.0 linker histone)
- RPS27 (ribosomal protein S27)
- PTP4A2 (protein tyrosine phosphatase 4A2)
- S100A11 (S100 calcium binding protein A11)
- ANGPTL4 (angiopoietin like 4)
- RPL8 (ribosomal protein L8)
- BSG (basigin (Ok blood group))
- RPL27 (ribosomal protein L27)
- GNAS (GNAS complex locus)
- RPL28 (ribosomal protein L28)
- LOC102724023 (glutamine amidotransferase class 1 domain containing 3B)
- SPRY4 (sprouty RTK signaling antagonist 4)
- RPS6 (ribosomal protein S6)
- S100A9 (S100 calcium binding protein A9)
- RPS29 (ribosomal protein S29)
- CXCL1 (C-X-C motif chemokine ligand 1)
- SLC25A37 (solute carrier family 25 member 37)
- SHC1 (SHC adaptor protein 1)
- TAPBP (TAP binding protein)
- CALM1 (calmodulin 1)
- WDR45B (WD repeat domain 45B)
- IER3 (immediate early response 3)
- KLF6 (KLF transcription factor 6)
- RPL27A (ribosomal protein L27a)
- H3-3B (H3.3 histone B)
- RPS5 (ribosomal protein S5)
- IRF2BP2 (interferon regulatory factor 2 binding protein 2)
- UQCRB (ubiquinol-cytochrome c reductase binding protein)
- SEC61G (SEC61 translocon subunit gamma)
- HSPB1 (heat shock protein family B (small) member 1)
- NFKBIA (NFKB inhibitor alpha)

Set: Finasteride_MIA PaCa-2
Finasteride perturbation in MIA PaCa-2 cell line (Tahoe Therapeutics)
